BRD-K58290803
Homo sapiens, Harmonizome dataset LINCS L1000 CMAP Chemical Perturbation Consensus Signatures

Set type: small molecule perturbation
Association: gene-small molecule associations by differential expression of gene following small molecule perturbation
Measurement: gene expression by L1000 assay

Increased expression (73):
CDC42, MASP1, SLC35B1, PDCD4, GRM6, MRM3, SERPINB9, TFCP2L1, YWHAE, GJB5, LY75, ARHGEF6, RGSL1, GUCA1B, RPS5, DRICH1, HSD17B10, MAPKAPK3, MT1X, TCF7L2, SYT17, MT2A, CDA, SINHCAF, PKDREJ,
MOGAT2, GRAP2, NPAP1, ZNF835, KCNJ14, TPD52, SRR, KCND1, WBP1L, CR1, ASTE1, TCTN2, STAT5B, CEP72, KRT32, GIMAP5, PHC1, CEP68, STOM, ATMIN, ALX3, ANGPTL2, SLC6A16, NR2F6, CER1,
SPINT2, GCGR, APLNR, TTC9, THBD, SSX7, OCEL1, IPPK, CRTAP, MMP15, CDC42SE1, CFLAR, LINC00574, EFNA5, ACVR1B, WNT2, MT4, ADGRG6, HEATR1, IFNA17, CD40, PTGIR, MAPK8

Decreased expression (95):
COPB2 RNH1 FBXO11 MEF2C ZBTB7C ADARB2 PCDH11X EIF4G1 ZNF442 HSPA8 PTTG2 RAD21L1 GABRG3 USP13 KDELR3 AGMAT STAMBPL1 ZNF780B CRYBA1 NOS2 MYLK3 MORC1 OPRM1 PSMD2 TRPV6
FABP3 NECTIN3 PPP4R2 MAST2 C9orf40 RBMXL2 BEST1 CAPN3 CNTN5 TRPC3 ZNF384 SLC5A12 FGFR2 SYNPO2L SPR IL17B TCF21 BTC HRC ALDOA GK3 HNF4G VENTXP1 EPHA3 MUSK
GATA4 MLH3 SLC13A1 FBXO42 CLCA3P TEX12 ACOXL NACAD PLXNB3 COL1A2 FAM13C SPOCK3 POU6F2 SLC4A10 ADAM3A CACNA1C MAP3K13 SDHA CLIC5 GPR45 CRHR1 RIBC2 MTRF1L PTPN18 SLCO3A1
EXOSC1 MAP7D3 PIN1P1 TSPAN8 TCEAL2 CFAP68 RPS4Y1 RELN TBL1Y DPP4 TRDN TRPC5 ADGB DONSON RPL37 IFNA6 NRG2 SLC6A20 KLHL41 ZDHHC8BP
